Gene list: K562 TRIAMCINOLONE ACETONIDE 1ΜM 24H
Species: Homo sapiens
Database: Enrichr library Sciplex Drug Perturbation Signatures 2025
Set type: genes differentially expressed after treatment with a drug or compound
Resource: https://jaspar.elixir.no/

Up-regulated or higher (500):
ABCC4, ABCF1, ABO, ABTB2, ACOT7, ADARB1, ADGRE2, AFDN, AFF1, AFF4, AGO3, AHCTF1, AK1, AKAP12, AKAP9, AKR1A1, ALDH1A2, ANAPC16, ANGPTL4, ANK3, ANKLE2, ANKRD17, ANKS1A, ANO6, ANTXR2,
APLP2, ARB2A, AREG, ARHGAP11B, ARHGAP18, ARHGAP35, ARHGEF2, ARID1A, ARMC8, ASH1L, ASPM, ATP1A4, ATP2A2, B2M, B3GNT5, B4GALT5, BBX, BCAT1, BET1, BICD1, BMP2K, BRWD1, BSG, BTBD9, CABIN1,
CALN1, CAP1, CAPZB, CARNMT1, CBFB, CCND3, CDC42EP4, CDKAL1, CELF1, CENPE, CHD1L, CHD4, CHD6, CHD9, CIZ1, CLEC16A, CLIC2, CLNS1A, CMC4, CMSS1, CNBP, CNKSR3, CNST, COPB1, COX10,
CPEB4, CPM, CPNE7, CPNE8, CPPED1, CPQ, CRADD, CREB3L2, CRTC3, CSNK2A2, CTSC, CUX1, CYB5B, DDX10, DENND4C, DLGAP3, DNAJC2, DNASE2, DOCK8, DYM, DYNC2I1, DYRK1A, EEA1, EEF2, EHBP1,
EIF3B, EIF3H, ELL2, ELP2, ELP4, EPAS1, EPS15, ESYT2, ETFDH, EXOC4, EZR, FAM13A, FAM184A, FAM3C, FBL, FBXL13, FBXO11, FBXO42, FDFT1, FDXR, FER, FKBP2, FKBP5, FLNB, FLOT1,
FLT1, FNBP4, FOXK1, FRYL, G3BP2, GAB2, GABRG3, GAPDH, GCLC, GMPS, GPAT3, GPATCH4, GPATCH8, GPBP1L1, GRPEL1, GSR, GSTP1, GTPBP4, H4C8, HBG1, HDGF, HECW2, HELZ, HERC2, HERC4,
HIPK2, HLA-E, HMGA1, HOMER1, HS2ST1, HSP90AB1, HSP90B1, HYOU1, IARS1, IER3, IGF1, IGF2BP1, IGF2BP3, IL23R, IMMP1L, INTS2, INTS4, IQSEC1, ITPKA, JARID2, JPT1, KANSL2, KATNIP, KCNAB2, KCNK1,
KDM1B, KEL, KHDRBS1, KHSRP, KIAA0232, KIDINS220, KIF13A, KIF13B, KIF15, KIF1B, KIF5B, KLF13, KLF9, KLHL24, KPNB1, KYAT3, LAMP2, LAPTM4B, LARP1, LARS1, LDAH, LDLRAD3, LMAN1, LOC112694756, LRIF1,
LSM14A, LSM2, LUC7L, LYL1, LYN, LYPLA1, MACC1, MACROD1, MAML2, MAP2K1, MAP4, MAP4K3, MAP4K5, MAP7D1, MASTL, MBD5, MCEE, MCM3AP, MDN1, MLLT10, MORC3, MRPL1, MRPS25, MRPS34, MRTO4,
MSI2, MYADM, MYH10, MYO18B, MYO1D, MYO3B, N4BP2L2, NAA35, NARS2, NBAS, NCAM2, NCOA6, NDUFA10, NDUFAF2, NEBL, NECTIN2, NFATC2IP, NFE2L2, NGLY1, NIPBL, NNMT, NOL10, NOSTRIN, NR6A1, NRAS,
NSMCE1, NT5DC3, NUP153, OGA, ORAI2, OXNAD1, PA2G4, PABPC1, PAFAH1B2, PAK1IP1, PAN3, PCDH9, PCDHB16, PCMT1, PCNT, PCNX4, PDPR, PDSS1, PER1, PFDN2, PHACTR4, PHB2, PHF20, PHF3, PIBF1,
PIGU, PIK3CB, PIP4K2A, PKN2, PLD3, PLEKHA2, PLEKHA4, PLEKHA8, PLIN2, POLR3A, POM121, PON2, POTEF, PPIB, PPIL2, PPM1F, PPP1R12B, PPP2R2D, PRAME, PRC1, PRDX5, PRKCA, PRMT3, PRPF3, PRR11,
PSMA1, PSMD1, PSMD5, PTMA, PTPN7, PUM3, PUS7, RAB35, RAB3GAP2, RAB7A, RABL6, RAD23A, RAI14, RALA, RAPGEF1, RB1CC1, RBFOX2, RBM15, RBM19, RBM20, RBM3, RBM39, RCSD1, RESF1, RHD,
RHOH, RNASE7, RNF149, RNF217, RNPS1, ROCK2, RPL10A, RPL14, RPL18, RPL23A, RPL28, RPL3, RPL32, RPL37, RPL4, RPLP0, RPLP1, RPS16, RPS18, RPS2, RPS20, RPS27A, RPS3A, RPS6, RPS6KC1,
RPS8, RPS9, RPSA, RRP1B, RSBN1, RSL1D1, RSRP1, RTN4, SACK1A, SAMD4A, SASH1, SCAF11, SCAI, SCN9A, SEL1L3, SEPTIN9, SERPINE1, SERTAD2, SESN2, SF3B2, SFMBT2, SFPQ, SFSWAP, SFTPA2, SIAH2,
SIK2, SIL1, SIN3A, SLC16A1, SLC23A1, SLC25A13, SLC25A25, SLC25A43, SLC29A2, SLC30A5, SLC38A1, SLC38A2, SLC39A14, SLC6A6, SLC6A8, SLC7A5, SMARCAD1, SMG7, SND1, SNX9, SOCS5, SORBS1, SOX5, SPATS2, SPG7,
SQSTM1, SRGN, SRRM1, SRSF11, SSB, SSBP2, SSR2, SSX2IP, ST6GAL1, STAU1, STEAP1B, STX3, SUMF1, SUPT3H, SYNJ2, TADA1, TAF1, TAF11, TAF4B, TBC1D15, TBC1D5, TBCA, TCERG1, TEAD1, TET3,
TFAM, THRB, TIMP1, TM9SF2, TMBIM6, TMEM120B, TMEM156, TMEM245, TMEM41B, TMSB10, TMT1A, TNFAIP8, TNFRSF1B, TNIK, TNKS2, TNRC6B, TOP1, TPI1, TPST2, TRAF3, TRAP1, TRIM24, TRIM27, TRIM44, TRIM56,
TRIP12, TRPV2, TTLL12, TUT4, TXNIP, UBA52, UBAC1, UBAP1, UBE2E1, UBE2H, UBE3C, UBE3D, UBN2, UBR4, UFD1, ULK4, UNC13D, USP28, USP6NL, VARS1, VDAC2, VKORC1L1, VPS13D, VSTM4, VWA8,
WASHC2A, WDR13, WDR35, WDR36, WDR43, XPO1, XPO6, XRCC2, XRN1, XRRA1, XXYLT1, YARS1, YDJC, ZBTB35, ZBTB38, ZC3HAV1, ZCCHC17, ZCCHC7, ZDHHC14, ZEB2, ZFAND6, ZFR, ZMYND8, ZRANB3, ZSCAN12

Down-regulated or lower (499):
AAK1, ABHD2, ABL1, ACBD6, ACIN1, ACSL3, ACSS2, ADAM10, ADGRV1, AFG2A, AHNAK, AIG1, ANAPC5, ANGPT1, ANK1, ANKRD11, ANKRD13C, ANO10, ANXA1, AP3B1, APTX, ARFGEF1, ARHGAP21, ARHGAP6, ARID1B,
ARID2, ARL13B, ARL15, ARTN, ASF1B, ASXL2, ATAD2, ATAD2B, ATG10, ATP11A, ATP11C, ATP2B4, ATP6V0A2, ATP6V0E1, AVL9, BACH2, BAZ1B, BAZ2B, BCR, BMPR1A, BMPR2, BRCA1, BTBD7, CALR, CASP8AP2,
CASS4, CATSPERB, CBFA2T3, CCNY, CCSER2, CDC27, CDC45, CDC73, CDK12, CDK17, CDK6, CDR2, CENPK, CEP295, CEP350, CEP57, CERS6, CFAP161, CFAP20DC, CFLAR, CHAF1A, CHD8, CHST11, CLIC4, CLIP1,
CLOCK, CLTC, CMBL, CNOT10, CNOT6, COG5, COP1, COPA, COX8A, CPSF2, CR1L, CREB3L1, CRPPA, CSPP1, CTDSPL, CUL3, CUL5, CYFIP1, DARS1, DBF4B, DCAKD, DDX17, DDX46, DENND1A, DENND1B,
DESI2, DIAPH1, DKC1, DLG1, DLK1, DNAJC6, DNAJC9, DNPEP, DOCK11, DYNC1H1, E2F3, ECE1, EGFL7, EIF3J, EIF4E, EIF4G1, ELAPOR2, ELOF1, ELOVL5, ELOVL6, ENPP3, ENSA, EP400, EPB41, ERBIN,
ERI1, ESR1, ETNK1, ETV6, EVL, EXOC3L2, EXT1, FADS2, FAF1, FAM13B, FAM168B, FAM178B, FAM193A, FAM222B, FBXL17, FDPS, FGD6, FGF13, GABRE, GALNT15, GANAB, GART, GATAD2A, GBE1, GDA,
GLG1, GMPR, GNAQ, GNAS, GNPDA1, GORASP2, GPCPD1, GPHN, GRAP2, GSE1, GSK3B, GULP1, GYPE, HACD3, HBE1, HBG2, HBZ, HECTD4, HEPH, HIVEP1, HLCS, HMGB1, HMGCR, HMGCS1, HNRNPU,
HP1BP3, HPCAL1, HSP90AA1, HSPB1, HSPD1, HSPG2, ICE2, ILRUN, IMMP2L, INTS6L, IQGAP1, ITCH, ITFG2, IWS1, JMJD1C, KAZN, KDM4B, KIF14, KIF23, KLHL22, KMT2A, KMT2C, KMT2E, KNTC1, KPNA3,
KRT19, LAMTOR4, LAPTM5, LCORL, LDLR, LGR4, LIN9, LLGL2, LMBR1, LPIN1, LRBA, LRCH3, LRP12, LRP5, LRRC61, LRRFIP2, MAD1L1, MAGT1, MAN1A1, MAP3K20, MAPKAP1, MARCHF3, MARK3, MAST4, MAU2,
MBOAT2, MCM4, MCU, MED13, MEF2A, MEF2C, MEIOB, MEIS2, MFSD11, MGRN1, MIDEAS, MITF, MKI67, MKLN1, MKNK2, MLEC, MLLT6, MLXIP, MOB3B, MPRIP, MRE11, MRTFA, MSN, MTCL2, MTHFR,
MUSK, MVD, MYB, MYO16, MYO1E, MYO9B, NAP1L1, NAV1, NCAPD3, NCOA1, NCOA2, NCOA3, NDE1, NDUFS4, NEDD4L, NEK1, NEMP1, NFAT5, NFATC2, NFATC3, NFIA, NIBAN1, NLRP1, NMU, NOL4L,
NPAT, NR2F2, NR3C1, NRIP1, NSD2, NUP205, NUP210, OGDH, OSBPL3, OSBPL6, OSBPL9, OXCT1, P2RX1, P4HB, PARD3B, PAXBP1, PDE8A, PDS5B, PFKFB3, PFKFB4, PHACTR2, PHC3, PHIP, PHKB, PI4KA,
PIP5K1B, PKIB, PKM, PKP4, PLCB1, PLCL1, PLEKHA5, POU6F2, PPARGC1B, PPFIA1, PPHLN1, PPM1E, PPM1H, PPP1R12A, PPP2R5C, PPP2R5E, PPP6R2, PRELID2, PRKAA1, PRKAR2B, PRKCB, PRKCSH, PRKRIP1, PRPF40A, PRRC2B,
PSMD8, PTBP2, PTK2, PTPN12, PTPRA, PTPRJ, PUM2, QTMAN, RAB27A, RAB31, RAB40C, RAB5A, RABGAP1L, RAD51B, RANBP9, RBL1, RBM10, RBM14-RBM4, RBM38, RBM6, RCC1L, RCOR1, RELN, RERE, RFC2,
RFWD3, RHAG, RHBDD2, RHOT1, RICTOR, RIOK3, RLF, RNF138, RNF216, RNGTT, RORA, RPL22, RPL30, RPRD1A, RPRD2, RPS10, RPS29, RPS5, RSRC1, RUNX1, SAMD4B, SCAF8, SCD, SCFD2, SEC24B,
SELENOI, SEMA4B, SENP5, SET, SETD2, SIPA1L3, SKA2, SLA2, SLC25A1, SLC25A21, SLC25A37, SLC25A42, SLC2A3, SLC31A1, SLC38A6, SLC39A11, SLCO2B1, SLMAP, SMAD3, SMARCC2, SMC1A, SMYD3, SNAP29, SNX14, SOS1,
SOX6, SP3, SPG11, SPTAN1, SPTBN1, SREBF2, SREK1, SRPK1, SRPK2, SSBP3, ST3GAL2, ST3GAL3, ST8SIA6, STAU2, STRBP, STRN3, STT3B, STXBP5, SUCLG2, SUGP2, SUSD1, SYK, SYNGAP1, SYNJ1, TAF15,
TANC2, TAOK3, TBC1D23, TCF12, TES, TEX10, TFCP2, TFF1, TFRC, TGFB1, TGFBR3, TLK1, TLN1, TMED10, TMEM181, TMEM209, TMEM50A, TMOD3, TNKS, TNPO3, TOP2A, TRAPPC12, TRAPPC8, TRIM37, TRPC4AP,
TRPM7, TTBK2, TTC1, TTC27, TTC7B, TULP4, TYW1, UBA2, UBAC2, UBAP2, UBE2K, UBE4B, UBL4A, UBP1, UBR5, UBXN2A, UBXN4, UGGT2, URB1, USP14, USP24, USP33, VAPA, VPS45, VWDE,
WASF2, WDFY2, WDR20, WDR7, WNT5B, WWOX, XKR3, XYLB, YES1, YLPM1, YTHDC2, YWHAB, ZBTB11, ZC3HC1, ZCCHC10, ZER1, ZFPM1, ZFPM2, ZNF292, ZNF398, ZNF609, ZNF644, ZNF721, ZYG11A
